# PDE8A

Organism: Homo sapiens
Source: Harmonizome dataset LINCS L1000 CMAP CRISPR Knockout Consensus Signatures
Set type: gene perturbation
Association: gene-gene associations by differential expression of gene A following perturbation of gene B
Measurement: gene expression by L1000 assay

phosphodiesterase 8A. The protein encoded by this gene belongs to the cyclic nucleotide phosphodiesterase (PDE) family, and PDE8 subfamily. This PDE hydrolyzes the second messenger, cAMP, which is a regulator and mediator of a number of cellular responses to extracellular signals. Thus, by regulating the cellular concentration of cAMP, this protein plays a key role in many important physiological processes. Alternatively spliced transcript variants encoding different isoforms have been found for this gene.[provided by RefSeq, Jul 2011] (NCBI Entrez Gene Database, 5151)

Increased expression (250):
TFPI2 LCN2 SSBP2 TFRC MRPS16 TNNT1 CLEC11A S100A9 MUC16 CLGN EMX2 HSPB1 PLK2 SLC35A3 MMP1 MBOAT7 ARHGAP29 S100A8 CITED2 CXCL8 TMEM14B NPTX2 DDX11 MLF1 CRK
E2F2 RRAGA SPRED2 SLC1A1 HBB CCL20 MEIS1 IPO13 CA12 CXCL1 ADAMTS1 UBE2E1 IER5 OSMR FOLR1 DOK5 GPRC5A MAOA HMGCS1 ODC1 ATP6V1B1 OLFML3 THBS1 KLK11 MSLN
FJX1 H1-2 RAP2C AGR2 MEN1 SLC39A8 DEFA4 FGFR1 REG1A TPM4 BCHE XIC LYPD1 DEFB1 PTGS2 PEG3 ITGA4 BPHL PITX3 BEX1 TSPYL5 BIRC3 RSL1D1 SST GUK1
FTH1 ESR1 SLC44A4 WT1 POLE3 PECR PLAT SNCA TNFAIP3 P4HA1 STC1 CXADR CXCL3 LAT2 TSPAN8 LOC105375355 YME1L1 UBE2G2 MMP8 PTGES PDZK1IP1 CDH6 ATP2B1 DES NXN
WFDC2 ARG1 RNASE2 CFB C7 FLRT3 NVL DMBT1 FCGR2B ARID4A PTP4A1 PRKAR2B WASF1 MDK SOCS2 LGALS13 PEG10 UQCRFS1 GCNT3 ALDH3B1 CYBB EIF3I PPID PLBD1 CYP1B1
CTSD PITPNC1 ELOVL2 ADAM9 ENC1 HP SLPI RNF144A S100P AP1S2 IL18 SHCBP1 KLK8 IGFBP2 SEMA3B NPR1 CMTM6 EHF HTRA1 RGS10 RAMP1 SLC4A4 GULP1 F2RL1 CXCL2
RPS27L IL1R1 CDR2L PUDP PTGER3 MUC4 MMP10 FCGBP FCN1 TMOD1 SELENOW MAL PDZK1 ADGRG2 PRKCI SEC61G H2BC5 S100A12 ITGB3 FBXO11 ETF1 BCAT1 CD82 SUMO3 KLK7
TCEAL9 BLVRB ZNF217 PLIN3 HMGA1 PDGFC BAG2 CYBRD1 LY86 PLGRKT CP CYP4B1 ISG20L2 RSL24D1 BBLN GREB1 NFKB2 UROS ARMCX2 ACOX2 ASS1 SCEL ALOX5AP KRT10 SKIC8
ADRA2A THOC7 FPGS TMEM38B RPL36AL POLR1D LSM2 SLC31A1 PRKD1 SLN PALS1 REG1B BNC2 POLR2L FCGR2A SF3B5 ARMCX1 SERPINB8 MRPS18A FGG DHDDS ZFP36L1 SSR1 CPVL GAS1
UCP2 SEC13 STEAP1 AHNAK2 PAK1IP1 RIOK3 TAGLN2 RGS4 TRIM13 SSX2IP CLIC1 EMP3 MSMO1 AQP3 CEACAM8 ZMAT3 COQ2 COPS2 SGCE MRPS12 ZNF239 PPP1R14B CDC42 MS4A3 DCT

Decreased expression (250):
NTRK2, CXCL14, HERPUD1, A2M, SIRT3, MAP7, CXCL13, SOX9, KRT14, GZMB, FABP4, AQP1, TIMP3, EFHD1, SELENOP, DNAJA3, KRT17, CX3CL1, BMP4, KRT5, ALDH1A1, TLE4, GZMA, AKAP8, CREB3L2,
PHACTR2, ADIRF, NDRG1, SERPINA1, PMP22, CXCL9, BGN, CADM1, LUM, AKR1C3, PTCH1, RABEP2, ACKR3, SLCO4A1, RGS5, PRF1, KRT6A, TIE1, RPS4Y1, TFF3, TAGLN, TACSTD2, PTPRN2, EIF1AY, PLS3,
GOLGA8H, IL32, TBX3, KRT6B, TP63, GRK5, KANK1, IKBKE, SORBS2, CYP27B1, CPA3, ADM, IL17RB, ZMIZ1, APLP2, MGP, SPRR1B, ATP9A, NES, SLC2A10, FZD10, MMP12, ATP6V0E2, KRT16, MCOLN1,
H1-0, CXCR4, SPARC, MFGE8, KDM5D, S100A7, NAV2, GABRP, STC2, COMP, ENTREP1, AKAP1, CCN2, GBP1, VWF, TPD52, HSP90B1, RRBP1, MSANTD2, TSPAN7, CD8A, SEC14L1, SPRR3, PAPSS1, MTCL1,
HACL2, ABAT, GIMAP4, SPRR1A, MSX1, AUTS2, DYNC1LI2, SERPINB5, FMO2, RNF128, PLXND1, ABCB1, MYH11, ATP8A1, HLA-B, SLC16A1, TXLNA, IDO1, COL5A2, HMG20B, CDK5RAP3, CCR5, MAF, SORBS1, CTSB,
GSAP, GPR171, CEP170, MARCKSL1, GPX2, DSG3, TPP1, HK1, MMP2, DKK3, IGFBP6, DYNLRB1, DSP, WARS1, RAB40B, SH2D2A, ENPP2, ABCC1, MFAP2, ASXL2, HLA-DPA1, IFI27, AUH, DOCK9, TRIM22,
KLRK1, KIT, PKP1, POSTN, COL11A1, NFASC, VSNL1, CHST15, SPOCK1, HK2, RAB29, P2RY14, OSBPL10, HMOX2, GIPC2, APOL1, WSB2, HMGCS2, PLXNC1, SFRP4, ADAM28, SPRR2B, WWC3, PCSK5, PROM1,
HCP5, RGCC, WEE1, DLX5, SULF1, PLCB4, MYLK, ELN, USH1C, FRY, GUCY1A1, PLXNA2, SRSF4, CLU, CDO1, SAT1, AIM2, POLR2D, FLI1, PLXNA1, SMARCC2, TMEM204, MAPRE2, EMC2, NBPF10,
ZFP36L2, CBR4, GOLGA8A, PRKCZ, SPARCL1, SLC2A1, ZMYND8, COL8A2, GZMK, KDM5A, CYB561, HOPX, CBX1, ABHD3, ARAP2, CD96, AGT, ZEB2, ACAA2, MXRA7, JCHAIN, PGGHG, PCMTD2, RHOB, SCPEP1,
RALGPS1, GZMH, ISG20, HNRNPA3, CRABP1, TMEM176B, COL14A1, CTSK, SYNRG, PAFAH1B1, ARFGEF2, VPS72, MTUS1, PTN, DNASE1L3, C1S, CD200, VCAM1, SLC27A2, CSAD, CROCCP2, HSPG2, FBLN5, GIMAP6, NFS1

Link: https://ncbi.nlm.nih.gov/gene/5151
